Gene list: CPC006 HEPG2 6H-BRD-K35716340-12.0
Species: Homo sapiens
Database: Enrichr library LINCS L1000 Chem Pert
Set type: genes differentially expressed after treatment with a drug or compound
Resource: https://clue.io/

Up-regulated or higher (66):
AFM, AOX1, AP2S1, APMAP, ARID4B, ASPH, ATF4, B9D1, BCKDHB, BEND5, CD320, CD8B, CDC14B, CEBPD, CRB1, CRYGA, CRYGB, CRYGC, CTSE, CXCR5, DBP, DNAH3, DPF2, DR1, DSN1,
ELK4, EPS8, HUS1, IFI44L, IGF1R, IGHMBP2, IGKC, IL16, ITGB3, KAT7, KAZN, KCND3, KCNQ2, KHDRBS3, KRIT1, LHCGR, MAP2K2, MEIS3P1, MTMR7, NBR1, NCAPD2, NCR3, NPBWR2, NR2F6, NRXN3,
PMP22, PMPCA, PNLIPRP2, PPP1R7, PRDM16, PRPF18, PRY, PSG1, RARB, SIGLEC8, SPICE1, ST3GAL6, TEAD3, TM6SF1, TPI1, ZW10

Down-regulated or lower (57):
- DPT (dermatopontin)
- ENSA (endosulfine alpha)
- DPY19L2P2 (DPY19L2 pseudogene 2)
- TPM1 (tropomyosin 1)
- ZNF821 (zinc finger protein 821)
- HMOX2 (heme oxygenase 2)
- APRT (adenine phosphoribosyltransferase)
- DHRS2 (dehydrogenase/reductase 2)
- PVRIG (PVR related immunoglobulin domain containing)
- TIPARP (TCDD inducible poly(ADP-ribose) polymerase)
- CPNE3 (copine 3)
- KNOP1 (lysine rich nucleolar protein 1)
- KLHL21 (kelch like family member 21)
- ASGR2 (asialoglycoprotein receptor 2)
- DSCR4 (Down syndrome critical region 4)
- ZZEF1 (zinc finger ZZ-type and EF-hand domain containing 1)
- ZNHIT1 (zinc finger HIT-type containing 1)
- ZNF91 (zinc finger protein 91)
- ABCF3 (ATP binding cassette subfamily F member 3)
- ZNF93 (zinc finger protein 93)
- PRB1 (proline rich protein BstNI subfamily 1)
- IGFBP1 (insulin like growth factor binding protein 1)
- ACAA2 (acetyl-CoA acyltransferase 2)
- ZNF862 (zinc finger protein 862)
- RNMT (RNA guanine-7 methyltransferase)
- PTPN6 (protein tyrosine phosphatase non-receptor type 6)
- TNFRSF21 (TNF receptor superfamily member 21)
- RAB11FIP2 (RAB11 family interacting protein 2)
- OXA1L (OXA1L mitochondrial inner membrane insertase)
- COL4A3 (collagen type IV alpha 3 chain)
- HHEX (hematopoietically expressed homeobox)
- ZSCAN12 (zinc finger and SCAN domain containing 12)
- COL8A1 (collagen type VIII alpha 1 chain)
- DPYD (dihydropyrimidine dehydrogenase)
- CASP1 (caspase 1)
- CASP2 (caspase 2)
- CEP83 (centrosomal protein 83)
- ZPBP (zona pellucida binding protein)
- POLR1HASP (POLR1H antisense, pseudogene)
- COIL (coilin)
- ZRSR2 (zinc finger CCCH-type, RNA binding motif and serine/arginine rich 2)
- DNPH1 (2'-deoxynucleoside 5'-phosphate N-hydrolase 1)
- ASS1 (argininosuccinate synthase 1)
- ZNF84 (zinc finger protein 84)
- BMP2K (BMP2 inducible kinase)
- CREBBP (CREB binding lysine acetyltransferase)
- ZP2 (zona pellucida glycoprotein 2)
- SPDL1 (spindle apparatus coiled-coil protein 1)
- CEP68 (centrosomal protein 68)
- NRP1 (neuropilin 1)
- ZYX (zyxin)
- ZNF839 (zinc finger protein 839)
- CARTPT (CART prepropeptide)
- PSMC6 (proteasome 26S subunit, ATPase 6)
- EXT1 (exostosin glycosyltransferase 1)
- ZSCAN16 (zinc finger and SCAN domain containing 16)
- ZNHIT2 (zinc finger HIT-type containing 2)
